Silenced gene: GPBP1
Species: Homo sapiens
Database: CM4AI KOLF21J CRISPRi Gene Perturbation Atlas, Harmonizome

Up-regulated genes (211):
ABAT, ACP4, AGXT2, AHNAK, ALX1, AMER3, AMIGO3, ANGPTL5, ANKRD33, ANXA10, ANXA13, AOC1, ARG1, ARHGAP15, ARL1, ARMH2, ASB16, ATOH8, BDKRB1, BMP8B, BRMS1, BTBD16, BTG4, C7, CALHM1,
CAPS, CBX1, CC2D2B, CCDC142, CCDC187, CCDC85B, CCER2, CCL5, CCR3, CFAP95, CHIT1, CHRDL2, CHRNA6, CHST5, CIDEA, CLDN22, CRH, CRHR1, CSAG1, CTXND2, CXorf58, CYSLTR1, DAO, DEFB109B, DNAJC22,
DOCK11, DPH7, DPYD, DRC7, DYRK4, E2F5, ELL, EPB42, ERICH4, FAIM2, FBXO47, FCER2, FGF9, FOLR2, FOXA2, FOXE1, FOXE3, FYB1, GABRG3, GCSAM, GJB3, GLOD5, GLUD2, GNG11, GOLGA6D,
GUCY1A1, HSD17B12, HSPA4L, ICAM2, IRF4, IRGM, ITGB3, ITPA, IZUMO4, KHDC1L, KHDC4, KIAA1755, KIR2DS4, KLF17, KRT81, KRTAP5-11, L3MBTL3, LCN1, LCT, LILRB4, LITAFD, LMAN1L, LMNTD1, LRIF1, LRIT3,
LRP10, LRRC56, LRRC70, LRRK2, LRTM3, LSM2, LTB, LY6G6C, LZTS2, MAB21L1, MBOAT4, MGP, MOB3B, MUC20, MUC5B, MYH7, MYL10, MYO16, NCF1, NDP, NKX2-6, NOTCH2NLB, NRN1, NTRK2, NUCKS1,
NXPH4, OIT3, OLIG2, OR10J1, OR2AG1, OR4D2, OR5P3, OTOP3, PALMD, PAX2, PCDHA7, PCDHGA9, PDZRN4, PEAK3, PGPEP1L, PHGR1, PIGZ, PIK3R6, PLA2G4D, PLAAT2, PLEKHB2, PLEKHH2, PLET1, PLSCR4, POU3F2,
POU4F1, PRIMA1, PROP1, PRSS21, RASGRF1, RBM44, RELL1, RS1, RTTN, SAMD11, SCEL, SCN2B, SEC22C, SERINC4, SERPINA10, SERPINB5, SERPINC1, SGCA, SLC11A1, SLC34A3, SLC6A17, SLX1A, SMIM36, SPAM1, SPEGNB,
SPG21, SPINK9, SULT6B1, TAF6L, TAF7L, TAL2, TBC1D15, TBX21, TCEA3, TCIM, TEKTL1, TEX101, TGM3, THSD1, TM4SF1, TM4SF19, TMEM135, TNFRSF9, TNFSF11, TRDMT1, TRIM29, TSKS, TUBB8, TXNDC8, UNC45B,
VPREB3, WFDC11, WNT2, WNT3A, ZBTB18, ZIM2, ZNF274, ZNF471, ZNF593OS, ZNF705D, ZNF800
